# Fenthion

Organism: Homo sapiens
Source: Enrichr library LINCS L1000 Chem Pert Consensus Sigs
Set type: genes differentially expressed after treatment with a drug or compound
Resource: https://maayanlab.cloud/sigcom-lincs/#/Download

Up-regulated or higher (247):
ACSL1, ACTA2, ADGRF5, ADGRL4, AKT1, ANGPT1, ANGPT2, ANXA10, ANXA6, AQP4, ARC, ARHGAP6, ASCL1, ASS1, ATP8A1, ATP8B1, ATXN1, AXIN1, BMP4, BMP7, CA12, CA2, CA9, CASP3, CBX6,
CCDC92, CD1E, CD44, CDC25B, CDH3, CENPU, CERS6, CHAC1, CHFR, CHI3L2, CHST12, CHST2, CKAP4, CLASRP, CLPTM1, CNOT4, CNR1, CNTNAP1, COCH, COG7, COL3A1, COL4A1, COL6A2, COL6A3, COLEC12,
COXFA4L2, CP, CPVL, CRABP1, CRABP2, CRLF1, CTNNAL1, CTSH, CXCL12, CXCL5, CYBA, DACT1, DCTD, DEGS1, DEPTOR, DHRS2, DPYD, DPYSL2, DSE, DTL, EFNB2, ENC1, ENG, ENPP2, EPS8,
FABP7, FAIM, FAM234B, FANCL, FKBP10, FLT1, FSTL1, FZD7, GALNT11, GAP43, GGA2, GJA1, GNA14, GNAS, GNG11, GOLGA8A, GPER1, HAS2, HAUS2, HERPUD1, HEY1, HLA-DQB1, HOPX, HOXA5, ID1,
ID3, ID4, IFRD2, IGFBP4, IGFBP5, IKBKB, IL13RA1, IL33, INHBA, INSR, IPCEF1, ITM2A, JAG1, KCNE4, KCNQ1, KCNQ2, KCTD12, KDM5A, KRT14, KRT15, LAMA4, LAMP3, LDB2, LEPR, LIMCH1,
LMO4, LYPD3, MAP3K5, MAP9, MCM6, MCUB, MEOX2, METRN, MGP, MICALL1, MKNK2, MMP12, MPPED2, MSH6, NDRG1, NEBL, NEFH, NEFM, NID1, NID2, NPTX2, NR3C1, NRCAM, NUAK1, NUP62,
NUP85, OLFM1, OLFML2A, P3H2, PAPSS2, PARM1, PCLAF, PCNA, PDE10A, PDE4A, PDPN, PEBP1, PEG3, PELI1, PGF, PGK1, PKIA, PLEKHJ1, PLK2, PLOD2, PLPP3, PRDX2, PTK2B, PTN, PTP4A2,
RAB14, RAB4A, RALGDS, RAMP3, RAPGEF2, RBM26, RBM47, RBPJ, RBPMS, RFC2, RGS4, RGS5, RNASET2, RND3, RPA2, RRM1, RTN2, S100A7, SCN3A, SDC2, SEL1L3, SIX1, SLC25A14, SLC38A1, SLC39A8,
SMAD1, SMAD7, SMYD3, SNAI2, SOCS2, SPARCL1, SPEN, SPINK2, SPRED2, SPRY4, SULT1C2, TAGLN, TAOK3, TARBP1, TBC1D4, TBL1X, TBX3, TCF4, TENM1, TENM3, TG, TGFBI, THY1, TIMM9, TLE4,
TLR4, TMEM223, TMEM45A, TNC, TNFRSF11B, TOMM70, TRIB2, TRIP6, TSHR, TSPAN5, TSPYL5, TUBB2B, TUBB6, TYMS, UBE3B, UBR7, VEGFA, VLDLR, XYLT1, ZBED2, ZMIZ1, ZNF721

Down-regulated or lower (243):
AADAC, ABCC5, ABHD3, ABHD6, ABLIM1, ACACA, ACE2, ACKR3, ACSL4, ACSL5, ADH1B, ADH1C, ADIPOQ, AGR2, AGT, AHSG, AKR1B10, AKR1C3, AKR1C4, ALB, ALDH1A1, ANG, ANP32A, ANXA4, APOA1,
APOA2, APOB, APOC3, APOH, APOLD1, APOM, AREG, ARNT2, ARPP19, ASB13, ASPN, ATF3, AZGP1, BIRC3, C2CD2, C3AR1, C9, CALML4, CAMK2N1, CASP1, CCN2, CD163, CD72, CD74, CEACAM6,
CES1, CETN2, CFB, CHEK2, CHP1, CKS1B, CLDN1, COL4A5, COMMD10, COX7B, CPB1, CPS1, CRISP3, CTSC, CXCL2, CXCL8, CYP1A1, CYP4F3, CYTL1, DAAM2, DAD1, DDA1, DEFB1, DHCR7, DHRS1,
DHRS9, DMBT1, DNAJA3, DPAGT1, DPEP1, DUSP3, DUSP6, EIF2S3, ELF3, EPCAM, ERAP1, ETS2, EZR, F2RL1, FABP1, FABP4, FADS3, FARSA, FASN, FGB, FGF9, FGL1, FMO5, FPGS, FZD5,
GAD1, GADD45A, GALNT7, GATA6, GCA, GCH1, GCLC, GCNT3, GJB1, GLUD1, GPR171, GPX2, GRB7, GRHPR, GRWD1, GSTA1, GYG2, HMGB3, HMGCS1, IGF2BP3, IL1R2, IL6ST, ISG20, ITGAE, JADE2,
JCHAIN, JUP, KRT18, KRT19, KRT23, KRT8, KRT81, LEPROTL1, LRIG1, MAGEA3, MAGEA6, MAGED2, MAMLD1, MAP4K4, MAPK6, MAPKAPK3, MCL1, MEST, MGAM, MRPS30, MT1X, MTUS1, MUC13, MUC4, MXI1,
MYO1D, NAT1, NCF4, NR4A1, NR4A2, NSDHL, NT5E, NTS, NUDT9, NUP58, ODC1, ORM1, OSBPL10, OXSR1, PAH, PAK2, PBLD, PCK1, PCK2, PCTP, PDE9A, PFKFB3, PGD, PHLDA1, PLA2G2A,
PLAC8, PLEKHB1, PLTP, POGK, PON2, PQBP1, PRKRA, PRR13, PSMF1, PSPC1, RAPGEF5, RARRES1, RBMS1, RBP1, REG1B, RGS1, RGS2, RPS4Y1, RRAD, RRS1, S100P, SAR1B, SAT1, SCD, SCD5,
SCML1, SEMA3C, SERPINA5, SESN1, SHTN1, SIK1, SLC19A2, SLC20A1, SLC26A2, SLC26A3, SLC46A3, SLC5A6, SLC67A1, SLC6A14, SLC75A1, SLPI, SPINK1, SPOCK1, ST6GAL1, STEAP1, STX4, STXBP6, TAX1BP3, TESK1, TGIF1,
TM4SF1, TOB1, TOX3, TPP1, TSC22D1, TSC22D3, TSPAN8, UAP1, UGDH, UGT2B15, UGT2B28, UGT2B4, UPF3B, UPK1B, VDAC1, VTN, ZFP36L1, ZG16
